Organism: Homo sapiens
Source: Enrichr library LINCS L1000 Chem Pert
Set type: genes differentially expressed after treatment with a drug or compound
Resource: https://clue.io/

Up-regulated or higher (201):
ACADL, ACKR4, ACOX1, ACSBG1, ADAR, ADCK2, ADRA1A, AGPAT1, AHCYL2, AKR1C2, ALAD, ALAS1, ALDH7A1, ALG8, ANGEL2, ANKRA2, APAF1, APBA1, APBB2, APMAP, APOE, ARHGAP28, ARIH1, ASIP, ATP6V0A2,
ATP6V0E1, ATXN2L, AURKA, AVP, BAP1, BBIP1, BIRC2, BLTP2, BNIP3, C11orf71, C1orf35, C1QA, C1QB, CA12, CACNA1D, CACNA1F, CALCRL, CAPN9, CAPRIN1, CASQ1, CASQ2, CBFB, CCDC144A, CCDC59, CCKBR,
CCNA1, CCNA2, CCND2, CD2BP2, CD8B, CDC14B, CDS2, CEP68, CFH, CHCHD7, CHMP4A, CHRDL1, CLU, CNNM3, CNOT3, COCH, COL18A1, COPS7B, COPS8, COPZ2, CREBL2, CREG1, CRH, CRISP1, CTNNA1,
CTSZ, CYP2E1, DECR2, DICER1, DLGAP4, DMAC2, DNASE1L3, DPF2, DRD1, DSG2, DST, EDNRA, EIF4G3, ELK1, EMG1, ENPP1, ENSA, EPHA3, EPS8, EPS8L1, ERBB3, ESRRA, ETV2, EZH1, FAS,
FBXL12, FZD9, GADD45A, GHR, GNAI3, GNB5, GNG5, GOLGA1, GRK6, GRM1, GTF2H3, H2AX, HFE, HLA-DRA, HSPH1, IDS, IFI44L, IGHM, IL16, IL17RC, IMP4, IRS1, ITGA7, ITGB3, ITPK1,
ITPR2, ITSN1, JMJD7, KAT7, KAZN, KCNMA1, KHDRBS3, KIF18A, KIF18B, KIF3B, KLHL35, KRT31, LAMA3, LAP3, LEPR, MAP3K4, MAPK9, MCOLN1, MEAK7, MELK, MIA2, MLLT11, MPIG6B, MRPL33, MTERF3,
NABP1, NAXD, NEU2, NFIB, NOLC1, NPAS1, NPAS2, NPBWR2, NPHS1, NPTN, NR0B1, NR0B2, NR2F6, NRG1, NRXN2, NUP188, NUSAP1, P2RY2, PAGR1, PLS1, PMP22, PMPCA, PNLIPRP2, POGLUT2, PPIG,
PPP2R5D, PPP6R1, PRCP, PRY, PSEN1, RARB, RASA1, RETREG2, RRAGA, ST3GAL6, STUM, TAF7L, TGFB2, TLL2, TMEM230, TRIM2, UCP3, VCAM1, WWC2, ZNF512B, ZNF586, ZNF821, ZNF862, ZNF91, ZSCAN32,
ZXDB

Down-regulated or lower (111):
ABL2, ACSBG1, ACTR2, ACVR1, ACYP2, ADM, AGER, AGK, AHI1, AIMP2, AKR1C1, ALX3, AMACR, ANXA2P3, AP1M2, ARHGAP25, ARL1, ARL3, ASGR1, ATP4B, ATP5PO, ATP6V0C, ATP6V0E2, ATP6V1C1, ATRAID,
AUH, BAHCC1, BHLHE40, BMP7, BOP1, BTG3, CACNA1G, CAMSAP2, CASP3, CASP6, CCHCR1, CDHR1, CDK5RAP3, CDV3, CENPC, CEP76, CGGBP1, CHL1, CISD1, CLDN7, CLEC7A, COL6A1, CROCCP2, CSPG5, CYP2A7P1,
CYP3A4, DAXX, DDX3X, DKK3, DMAC2L, DOCK6, DYRK1B, EIF5A, EML3, ENTPD1, EPO, ERAP1, EXOSC4, FAM171A1, FGA, FHL2, FKBP4, FPGT, FXYD7, GAA, GABRR2, GRAMD1B, H3C8, HFE, HLA-DMA,
HNRNPA3P1, HRC, HROB, IFNA14, IKBKE, IL4R, JMJD6, JPT2, KCNA6, LINC01565, LYRM1, MAPKAPK2, METRN, NOC2L, NOSIP, NRAS, NUS1P3, PCM1, PRDX6, PRKAR1B, PRR15L, PTPN1, RECK, RFX5, RPN1,
RUVBL1, SESN1, SH3BP5, TMCO1, TMEM258, TNPO2, TRMT5, TUBB6, UBE2L6, VPS72, ZNF232

Gene set: CPC015 A375 6H-vorinostat-10.0
